Gene list: BRD-K79090631_CGP-60474_HEPG2_24_h_1.11_um
Species: Homo sapiens
Database: Harmonizome dataset LINCS L1000 CMAP Signatures of Differentially Expressed Genes for Small Molecules
Set type: small molecule perturbation
Association: gene-small molecule associations by differential expression of gene following small molecule perturbation
Measurement: gene expression by L1000 assay

Increased expression (431):
IL6ST, PDIA3, G0S2, ALDH1A3, ETV1, RHOBTB3, CD3D, COLEC12, SYT1, RARRES1, GPR183, NTS, CHODL, SERPING1, MDFIC, CTDSP2, SERPINB9, IL2RG, ANPEP, RRAGD, MEIS1, GFPT2, CLDN10, DNAJC12, NEBL,
RAB25, CCN2, CREG1, CTBS, ARL6IP5, SELENOW, CSF2RB, WARS1, OSBPL1A, IL7R, POSTN, TM9SF3, PTP4A2, RAC2, PRKAR2B, AAMDC, SCARB2, TMEM45A, CXCL13, LDOC1, ALOX5, RGS4, GALNT7, SHOX2, TRD,
RGS10, CA12, PLAUR, CA1, ACAA1, NQO2, CITED2, ECM1, EGFL6, WT1, CHI3L1, STEAP1, ADGRL1, MUC1, TBC1D9, PDK4, C1orf56, PLS3, HSD17B4, PRG2, AMFR, PCYOX1, CHN1, SLC11A2, PFN2,
ANXA1, HOMER1, PLA2G2A, RASGRP1, ZDHHC11, CA4, KIF2C, COL6A3, FOLR1, PTPRC, FXYD3, LTBP1, TMT1A, CCL8, ITGB3, GPNMB, CST7, MFAP3L, UCP2, SCGB1A1, CD9, TMPRSS3, TRIL, TTC39A, MX1,
AXL, PDZK1, IFT57, MMP9, GALC, TSPAN31, IFITM3, SERPINE1, TREM1, ADAMTS1, PRAME, MPP1, ZNF586, ANK3, TMEM106C, GNS, PER2, CFD, NR4A2, CXCL10, SPINT2, HOXB6, HLA-DPB1, GULP1, GM2A,
BMP5, CRTAP, APOE, IFITM1, NFE2, COL3A1, SRD5A1, SVIL, TNFSF10, COL6A1, HSD11B1, SULF1, 1060P11.3, NR1D2, LGALS2, IDS, RAB11FIP1, FOSB, RPA3, COL5A2, CCN1, MAGEA6, ITGBL1, NELL2, PALLD,
RGS5, CD48, MAGEA3, NUPR1, ISYNA1, DRAP1, ZBTB18, ST6GALNAC5, PNP, CYFIP2, GALNT12, KCNMA1, NLRP2, TWIST1, VIM, SPARC, RTN1, GNPTAB, SRPRA, RUBCNL, RAB31, ARHGAP6, MAOA, STK26, PFKM,
ALDH5A1, CDKN1C, CSRP2, NRIP3, ID4, MT1X, RCAN1, MED13L, RRAS2, APOBEC3G, LTF, ISG15, SDC2, IFI6, AOX1, IGF2BP3, P4HTM, SELENBP1, SYNE3, IFITM2, BSCL2, TUSC3, PLVAP, ITGB7, STC1,
TSFM, OLFM4, FMO2, ZNF318, CYP27B1, LY75, CD52, ASAH1, CEACAM6, CAST, RSAD2, COTL1, DYNLT3, ECI1, C6orf62, EPB41L3, PSMB9, HTATIP2, CD8A, PDCD4, ADH1B, ZSCAN18, TFAP2B, LEF1, ASAP2,
PGGHG, AQP9, CTSZ, MLF1, GABARAPL1, CYP4B1, SNHG32, FZD7, SPIB, CDH11, MT1M, FOLH1, EGR2, CAPG, MXI1, SLC26A2, ARHGAP44, CAV2, HLA-DPA1, GHR, PPT1, CEP70, UCHL1, MSX1, SLC22A4,
DMD, CPVL, LAMP3, KCNS3, IFI30, CPM, SPARCL1, ZBTB35, MT1HL1, GPRASP1, TRIB2, HLA-DMA, ADGRF5, XIST, S100A4, CCL5, COL15A1, CKB, FOS, IL27RA, EPCAM, GUK1, COL1A2, CILP, MICAL2,
ZNF264, LGMN, BACE2, MMP7, KDM4B, COL4A5, MT1G, PLAAT4, PEG3, ANGPTL2, GJA1, HSPB8, CTSS, PHLDA2, ATP2B1, MOXD1, ECHDC2, SORD, EID1, PNMA8A, PLPBP, MSN, ENSA, ADD3, WIF1,
TXNIP, KCNJ2, HOXC10, UGDH, CRISPLD2, WFDC2, BSPRY, PDE4A, ASCL1, MAGEA12, DMBT1, SRI, ELF3, PROS1, SLC35E3, IGFBP3, F3, GOLM1, ADAMDEC1, HLA-DOB, TMEM158, TSPAN7, ITK, ACP5, PTHLH,
TIMP3, ST3GAL5, DMXL2, ALAD, CDC42, HLA-DQB1, EFS, CXCL11, TTC3, FAM171A1, SHC1, AK5, IGFBP2, CLU, CUL4B, SLC39A8, LOC100505650, EYA1, EPHX1, KCNJ16, LRRFIP1, SERPINI1, EFHD1, CCL18, PSD3,
OAT, ENPP2, IGFBP7, MT1F, EEF1AKMT3, EXPH5, MGP, HCAR3, BCL2, GSTP1, GLIPR1, NIBAN1, MMP12, TWF1, EMP1, PTN, MAN2B1, CAV1, CLEC7A, LDHB, SERPINA1, TCTN1, PHKA1, CCL19, RELB,
TFDP2, HIP1, SKAP2, ARL4C, LDB2, MME, ENPEP, PPIC, NFAT5, EGR1, IRF6, ALDH1A2, RUNX3, SERPINF1, SEL1L3, F12, GPM6A, MT1E, MAN2B2, POLR2L, MYO6, PER3, CCL4, CA11, GBP1,
CYP1B1, PCOLCE2, TPP1, MMP19, DEFA4, CBR3, AFF1, PPM1H, ABCA1, PROM1, AQP1, RUNX1T1, RABGAP1L, SCD5, SERTAD2, BANK1, HBE1, SCPEP1, PARM1, CTSD, ZNF423, IL13RA2, HLA-DQA1, DUSP22, TRBC1,
PCP4, ITPR1, SH3BGRL3, PTGS1, PRPF4, CXCL9

Decreased expression (282):
USP7, CDC25A, IVNS1ABP, HSPA1A, ASS1, GSTA1, ARPP19, CDK1, SERPINB3, ZFP36L2, ARG1, XBP1, PSMG1, HSPA5, APOA1, CSE1L, PPP2R3C, SIK1, AMD1, LASP1, CANT1, KLK5, ALDH3A1, ATP1B1, TBP,
MELK, EPHA3, MED17, GINS2, CYTL1, JAG1, LDLR, LRIG1, RAE1, TXLNA, C1QA, RASSF2, RAP1GAP2, ATG3, NOP56, NXN, IGLL1, PRNP, CALML5, PLK1, CRLF1, BAZ1A, KRT81, NFIB, SH3TC1,
IGHM, VCAM1, IGKV1-5, RAPGEF2, UBE3C, DSTN, NR2F2, PNN, HPGD, SEC23B, TOB1, PBK, FASN, TGFBI, POU2AF1, YBX3, ARHGAP29, PDE4B, RPL38, EFEMP1, EFNA1, MYBPC1, TOP2A, ASCC3, CXCL8,
STAB1, RAN, S100A7, NET1, METTL3, KPNA2, KHDRBS3, CASP7, HSD17B2, SYNCRIP, JMJD6, GRWD1, SMPDL3A, RPL37A, ADRM1, TUBB4B, TGFBR2, PUM1, OXA1L, PACSIN3, HLA-DRA, INPP5D, RHOB, HOPX, TF,
DDX21, SOX4, NUP62, PCM1, TLE1, CCL20, CLTC, FOXO1, CD24, HSPA8, BTBD3, CRK, PON2, NXT1, HMGCS1, TUBB3, NOL11, KRT14, CA2, CCNA2, SNX5, NGDN, CALML3, PSPH, C1QB,
NRIP1, ADIRF, LYZ, RARRES2, CHORDC1, S100P, GSAP, TCP1, BEX1, DNAJA3, UBE2C, PTP4A1, H2AX, CSTF1, GTPBP8, EZH2, SCD, VCAN, TASOR2, MKKS, JCHAIN, PTPRZ1, TNFRSF10B, PARP2, ALDH1A1,
BUB3, FABP5, SESN1, HMOX1, AKAP1, SPINK1, USP6NL, CEBPZ, AKR1B10, SNRPB2, FABP7, IL32, SNX7, SLC16A3, TM4SF1, PID1, SOX9, CEBPB, DLGAP5, ERBB2, ALDH3A2, COASY, TNFRSF1A, PSMC6, DHCR24,
DLK1, NR1H2, IDH3B, IGLL3P, VAPA, RIN2, EBP, ZMYM2, MKNK1, OPN3, ZHX2, GINS1, SLC38A2, CDC20, MRPS2, ABCF3, NDN, PCLAF, DDX3Y, NOC3L, IGL, DPYSL2, IGKV4-1, POLE2, MAP4K4,
PTPRE, CCNB2, GLDC, ID3, NFKBIA, KRT23, CDKN1B, HEATR1, CPA3, KDM5D, IDI1, PUF60, ERBB3, GNG11, TMX4, TUBB2A, ROBO1, LY6D, NUSAP1, MAFF, NFIL3, MMP10, DHRS2, PRDX2, DNAJB1,
USP22, IER5, LAMA3, SERPINB5, SERPINE2, GSPT2, YWHAE, AKR1C3, CEACAM5, FASTKD5, DNAJA1, YTHDF1, TYMS, TFB2M, GLRX, ABCC3, NME1, SCGB1D2, CALR, RNF138, KRT17, MYC, IGFBP4, MAGED2, JADE2,
SERPINB2, TRIB3, TMEM97, CD44, SMAD1, ECD, PANK2, VCP, FERMT1, MRPS12, ADM, ACD, EIF1AY, FGG, MARCKS, APOC1, CEBPA, MAP3K4, KRT10, RNPS1, PCNA, SCGB2A2, HSPH1, SNRPB, KLK11,
ARHGDIA, GNAS, EXT1, MMD, TIMM9, ADGRG6, CDH2
